# CPC006 NCIH2073 6H-ingenol 3, 20-dibenzoate-10.0

Organism: Homo sapiens
Source: Enrichr library LINCS L1000 Chem Pert
Set type: genes differentially expressed after treatment with a drug or compound
Resource: https://clue.io/

Up-regulated or higher (144):
KIF18B, ARHGAP22, EMC7, COL1A1, ACTG1, AKR1C3, DHRS7, LEPR, FLJ42627, CLN8, HTR5A, RUVBL1, BAHCC1, KIF5C, IL15, TATDN2, CDK6, CMAS, CLDN7, CRADD, HNRNPH3, CARMIL1, CHP2, BIK, ILK,
FFAR2, ARHGAP19, NR0B1, CCND1, CACNB1, AAK1, ARID5B, CEP85, ATP5F1D, CCDC106, ADH5, CHMP1B, STIMATE, AAGAB, DTNB, AQP1, JUN, PTPN22, MTCL1, ABI2, CHMP6, ESR1, CAMK1G, DKK3, HSD17B11,
FZD3, KIF2C, CERS4, ATP2C1, DNAH3, COL4A3, IL4R, CACNG5, EPB41L3, AGO2, CNMD, EHD1, JPT2, STUM, BARX1, CNPY2, ANP32A, LIMK1, BCR, GTF2H2B, NOS3, ELAVL1, AURKA, AP3D1, BICD2,
RUSF1, HKDC1, ATP1A1, ATXN2L, CCDC15, KIF1C, ATP6V0A1, HDAC6, ART1, SYTL2, CDC20, NR0B2, DNTTIP2, CD244, HEY1, XBP1, LAMB4, BLVRB, CEBPD, CACNG4, PPARG, BCKDK, FLNA, CD80, BRS3,
EIF3M, EIF4E, SGF29, ATXN10, PTK2B, ATOH1, ATF1, CLEC4A, EPS8L1, ITM2B, CCR9, FZD1, GAR1, CHRNA9, B4GALT4, RETREG2, WASHC3, BCL10, GPAA1, OR2B2, CDC42EP4, BIRC2, STX1A, E2F2, ZNF821,
USP22, APOOL, XK, ACTB, CCDC22, CA4, APOE, ARG2, ITGA2B, ATP2B1, SYK, CLEC4M, ADM, AQP7, CFH, DLEC1, PHKB, RAP1GAP, CEP72

Down-regulated or lower (63):
CDK10, CDC16, TAPBPL, H2AC4, SSTR3, ZNF586, DAXX, SLC38A6, SKIC2, CRB1, PLSCR2, GPX7, SIKE1, SYPL1, PLS3, BCL6, ZBTB3, ATP2C1, GDI2, BAD, DSG2, EAF2, MELK, UBR7, SOD2,
PRX, MYO1F, HUNK, EID1, PRL, ARID4B, SLC29A1, EED, GYG2, ATP5MJ, RAB11FIP2, PODXL, SRC, CDC6, RFPL2, OXCT1, H2AC6, SMNDC1, ACAA1, CNOT4, RREB1, PLXDC1, SPINK2, CORO1A, CACNA1I,
SLC30A10, CLIP1, LPGAT1, AGGF1, ACKR2, B3GALT1, ATP2A3, SERPINB13, SLC38A7, SLC22A1, HRH3, PLP1, PLXNA1
